Gene set: CGP-20712
Species: Homo sapiens
Database: Enrichr library LINCS L1000 Chem Pert Consensus Sigs
Set type: genes differentially expressed after treatment with a drug or compound
Resource: https://maayanlab.cloud/sigcom-lincs/#/Download

Up-regulated or higher (249):
RARRES1, NPRL2, MT2A, LIMCH1, MT1H, E2F2, RAB20, ENOPH1, LMO4, KRT23, ATP6V0E2, PRKCQ, ST6GALNAC5, MAFB, FDFT1, S100A14, GRAMD2B, SAMSN1, UBE3C, AHR, CDC45, GSAP, UFL1, UPF3A, TSPAN12,
PEA15, EDN3, CASP4, SERPINA5, SI, MT1G, S100A11, GNLY, MED1, F3, TMEM47, RDH11, GNG10, F13A1, SEC24D, ACSL5, RANBP1, ITGA1, TOX3, PLOD2, MAF, MEX3D, SCGB2A1, HNMT, CASP1,
NUPR1, CASP7, PHLDA2, PDCD6, LASP1, S100A6, CCN1, ERG28, CD46, SUV39H1, CCK, CD300A, ROBO1, EPHA4, MBNL2, SERPINH1, CHIC2, KDM5D, PGAM1, TMEM100, CST3, MGST3, HIRA, GNA11, TRIB2,
SPINK1, AMIGO2, TCEAL9, GBE1, CAMK2N1, KRT7, ABCC10, DPYD, MITF, CDK19, NKG7, TMEM97, IGFBP5, PPP2R5E, SOX13, PHLDA1, RBBP7, ADAM8, DCLK1, S100A8, S100A9, ADAM28, ETV5, FADS1, CCNB2,
GATA6, TCIM, ADAMDEC1, AKR1B10, PCID2, DDX10, SLC24A3, CDC20, KCNN4, SOAT1, F2R, CCN3, MPZL2, IKBKE, PKM, HPGDS, GLB1, ENO2, LSS, VPS4B, MYLIP, PSMD3, SETD5, IDH1, KRT8,
SGMS1, PRUNE1, CP, CD44, SMURF2, CELF2, EFEMP1, CXCL8, BCHE, NRIP1, FADS2, PDGFRA, CREB3L2, CNN3, TBX3, MMP7, PGAP3, ACTL6A, RNF167, CYBB, MSMO1, LAPTM4B, ENC1, DAP, PBX1,
HSP90AA1, PLS1, ADCY7, WDR7, ID2, APLP2, TXNIP, NT5E, ADAM9, SKP2, CIAPIN1, GALNT3, CD163, RAMP1, NR1D2, VCAN, ARL6IP5, NFAT5, FDPS, DHRS2, SPTSSA, CCND2, MT1X, MS4A4A, HMGCR,
KIT, TCAF1, SCML1, RPS4Y1, SMPDL3A, CTSC, MBOAT7, CHN1, VSIG4, SQLE, ECT2, HOPX, CPM, MREG, TMEM14B, CKS1B, CD55, PHACTR2, DPP4, DKK1, MXRA5, SCD, SPART, CALD1, CHERP,
GATA2, TIMP1, DIO2, MAPK6, BAG2, TNFRSF21, LPAR6, WNT5A, TMEM267, RNASE1, NRGN, VEGFA, ALDOC, CD14, INSIG1, WASL, NEK2, SLC1A3, LRIF1, GSTT1, VAPA, TUBB6, PIR, KIF14, STXBP6,
COMT, LIPG, GZMA, LACTB2, HSPH1, HMGCS1, HEPH, IDI1, CLDN7, IPCEF1, SNAI2, BMPR1A, SERPINB1, CLDN10, NPC2, LGR5, SCPEP1, ZBED2, CYP51A1, FCGR2B, KRT18, NAA40, THBS1, SERPINA1

Down-regulated or lower (246):
DDX21, MYO1B, TM9SF3, FXYD2, TSC2, CLK4, LEPR, TBC1D9B, DLD, CCND3, CPB1, MX1, PIP, MUC5AC, PAIP2B, TCTN2, UCHL1, DLX2, CHPT1, CA2, HSPG2, CLIC4, ID3, PLBD1, RUBCNL,
NETO2, TFDP2, SERBP1, OAT, MSRB1, LAMP5, JCHAIN, TOB1, GSTP1, MED13L, MGLL, RAB40B, ALDH2, TOR1A, AKR7A3, IPO13, TSLIG3A, CYB5R2, SERPINA3, CXCL14, TMEM131L, SCUBE2, SYNPO, EFEMP2, PDZK1,
KLF4, RAG1, TTC39A, AKR1B1, APOLD1, MRPL20, SPINK5, FABP5, LEF1, FOSB, MRPL23, KRT14, AEBP1, FXYD1, HMGCS2, MRPS16, ATP1A2, RRP8, ODC1, CXCL12, TCL1A, ID1, ITGB1BP1, IRX5, MZB1,
HTRA1, JAM3, AK2, TAF10, EPHB2, PRPF4, SIM2, BMP6, DNTT, IGLL1, SPRR1A, CBFA2T3, PELI1, PAX5, CHAC1, ICAM2, BLNK, THEMIS2, CAV1, CHMP4A, CD19, INSR, ZNF354A, NOLC1, CDV3,
CD79A, LPL, MYB, CD74, DCAF10, CD79B, FGFR3, LAMA4, PCDH9, STK39, RGCC, ADCY3, EIF3M, AP2B1, MBOAT2, NPDC1, NLRP2, CA12, PDIA6, IVNS1ABP, TCN1, SLC16A4, LAP3, FGFR1, ZNF587,
FAF2, PYGB, DCTN4, MSH6, BSG, SRM, FAM107A, NADK, CNPY3, PLCG2, RFX5, CDCA4, TRAM1, DHRS3, RCN1, THBS4, RABAC1, GALNT6, ELN, POLR2L, PPP1R16B, TPD52, SRGN, HLA-DPB1, DSC3,
GPX3, KLK11, TSPYL5, CHST15, HEBP2, SERTAD2, TUBB2A, SMAGP, P3H2, PDCD4, SMAD1, ARHGEF10, MYL6B, SIRT3, STC2, IFRD2, CHI3L2, COPZ2, CCN2, FABP4, TPD52L1, NHP2, DYRK3, FBXO2, ZEB1,
NDUFA7, SRPX, MSN, AKAP8L, UBE2B, MAP7, PPP2R3A, PEX10, PXDN, ACKR1, JAG2, LIMS2, WDR43, RCAN1, FMO2, RHOH, TFF1, LTBP1, RNF103, TSPAN13, RHOB, AQP1, SLC16A1, CNP, EHD2,
ACACB, TBC1D16, TCF3, RHCG, TUBB2B, CLIP2, SYNM, JADE3, RGS5, FLNB, SLC1A1, ETF1, PLEKHM1, MAP2K3, BANK1, VWF, SLC16A6, TCF7, TNS1, CLINT1, ZNF423, MFAP2, CYBA, AKIRIN1, CD40,
NEBL, HEY1, TBC1D9, SPRR2B, PLIN1, NID2, ARG1, ZNF217, STUB1, SLC3A1, IRF7, EIF5, CPS1, CD151, AZGP1, CYFIP2, COL9A3, CRISPLD2, SORBS3, FHL1, LDHB
